Gene set: CRCGN012_HEPG2_24H:J14
Species: Homo sapiens
Database: Harmonizome dataset Carcinogenome Chemical Perturbation Carcinogenicity Signatures
Description: DMSO perturbation at 24 h in HEPG2 (Carcinogenome)
Set type: small molecule perturbation
Association: gene-small molecule perturbation associations by differential expression of gene following small molecule perturbation
Measurement: gene expression by L1000 assay

Increased expression (32):
- HERC6 (HECT and RLD domain containing E3 ubiquitin protein ligase family member 6)
- CBR3 (carbonyl reductase 3)
- PEX11A (peroxisomal biogenesis factor 11 alpha)
- GPATCH8 (G-patch domain containing 8)
- NUDT9 (nudix hydrolase 9)
- PLSCR1 (phospholipid scramblase 1)
- UBQLN2 (ubiquilin 2)
- CIAO3 (cytosolic iron-sulfur assembly component 3)
- DYNLT3 (dynein light chain Tctex-type 3)
- IKBKE (inhibitor of nuclear factor kappa B kinase subunit epsilon)
- NR3C1 (nuclear receptor subfamily 3 group C member 1)
- BZW2 (basic leucine zipper and W2 domains 2)
- PPARG (peroxisome proliferator activated receptor gamma)
- E2F2 (E2F transcription factor 2)
- MYBL2 (MYB proto-oncogene like 2)
- RAB11FIP2 (RAB11 family interacting protein 2)
- C2CD2 (C2 calcium dependent domain containing 2)
- CYCS (cytochrome c, somatic)
- RPL39L (ribosomal protein L39 like)
- NOTCH1 (notch receptor 1)
- H2BC12 (H2B clustered histone 12)
- INPP4B (inositol polyphosphate-4-phosphatase type II B)
- IDE (insulin degrading enzyme)
- TBC1D31 (TBC1 domain family member 31)
- DDX60 (DExD/H-box helicase 60)
- GATA3 (GATA binding protein 3)
- CWC25 (CWC25 spliceosome associated protein)
- SLC27A3 (solute carrier family 27 member 3)
- PSMB3 (proteasome 20S subunit beta 3)
- CXCL12 (C-X-C motif chemokine ligand 12)
- CALML5 (calmodulin like 5)
- LPAR2 (lysophosphatidic acid receptor 2)

Decreased expression (19):
- CCNB2 (cyclin B2)
- MRPS2 (mitochondrial ribosomal protein S2)
- PPP2R3C (protein phosphatase 2 regulatory subunit B''gamma)
- FGFR4 (fibroblast growth factor receptor 4)
- DNTTIP2 (deoxynucleotidyltransferase terminal interacting protein 2)
- NT5DC2 (5'-nucleotidase domain containing 2)
- RPS4Y1 (ribosomal protein S4 Y-linked 1)
- NGRN (neugrin, neurite outgrowth associated)
- ST6GALNAC2 (ST6 N-acetylgalactosaminide alpha-2,6-sialyltransferase 2)
- IARS2 (isoleucyl-tRNA synthetase 2, mitochondrial)
- PECR (peroxisomal trans-2-enoyl-CoA reductase)
- SLC7A5 (solute carrier family 7 member 5)
- LDHD (lactate dehydrogenase D)
- HERPUD1 (homocysteine inducible ER protein with ubiquitin like domain 1)
- ADI1 (acireductone dioxygenase 1)
- PHKG2 (phosphorylase kinase catalytic subunit gamma 2)
- DUSP11 (dual specificity phosphatase 11)
- GNAS (GNAS complex locus)
- POLM (DNA polymerase mu)
